Organism: Homo sapiens
Source: CM4AI KOLF21J CRISPRi Gene Perturbation Atlas, Harmonizome

Up-regulated genes (246):
ABCA9 ACOT1 ADAM18 ADAM33 ADAMTS4 ADCY4 ADORA3 ADRB1 AIF1 ALDH2 ALDH3B2 ALDOB ALG1L2 ALX1 ANAPC7 ANKRD63 AQP8 ARMH2 ASB2 ASCL1 ASCL5 ATP10A ATP2B3 ATP6V0A4 B3GNT4
BIRC3 C16orf78 CABLES1 CABP1 CARD6 CCDC74B CD300LF CEACAM20 CELF3 CEMP1 CFAP74 CFHR3 CHRNA1 CLEC12A CNR2 COLEC10 CSF3R CXCL2 CYP26A1 CYP2C19 DAAM2 DAPP1 DDC DEFB134 DLX2
DNAJA1 DNAJC22 DNAJC5G DNMT1 DNTTIP1 DOCK11 DPEP2 DPEP2NB DRC1 DSG3 DUOX2 DUSP11 DUSP8 EGFL6 EGFL7 ELFN1 EPB42 ERCC5 EVA1C FAM177B FAM180A FAM221B FAM240C FAM90A11 FAM90A26
FCN3 FER1L6 FGF7 GAD1 GALK1 GHRH GLRB GOLGA6A GOLGA6C GPR179 GREP1 GTF3A GZMM H1-8 HDGF HLA-G HLF HS3ST6 HSPA4L HSPA6 IGFL3 IL12A IL17C IL19 IL2RA
ISLR ITGB2 KCNA6 KCNF1 KCTD2 KDM2A KLK14 KNG1 KRT222 LBH LCN1 LCN15 LCP2 LHX9 LINC02798 LIX1 LOC124903233 LORICRIN LRRC46 LSM3 LY6G5C MAB21L1 MAL MAP3K7CL MC5R
MEIOSIN MEIS1 MGAM MGAM2 MID1 MIXL1 MKS1 MORN5 MROH2B MROH6 MTMR3 MUCL1 MYO16 MYO7A NAPSA NEUROG2 NFIA NHLRC1 NKX2-6 NLRP10 NOD2 NPIPA3 NUBP1 OLIG2 OR10G3
OR2A1 OR4D9 OR5AS1 OR5P3 OR7D2 ORMDL2 OTOF P2RX2 PAK3 PAX3 PCDHA11 PCDHGB4 PDE1B PKD2L1 PLAAT2 PLAAT4 PLK5 PMS2 POU6F1 PPP1CA PPP1R14D PPP1R27 PRSS37 PTH RASL10A
RGPD4 RGPD5 RHCG RIMBP2 RNF113B RPA4 RPS6KB2 RTN4RL2 S100A1 SCNN1G SCYL1 SEPTIN12 SERPINB3 SERPINB8 SERTAD1 SERTM2 SIGLEC1 SLC26A9 SLC2A5 SLC38A11 SLFN11 SNTN SPAG5 SPATA31G1 SPHK1
SPMAP1 SPMAP2 SPTBN5 SULT2A1 SYT5 TACSTD2 TAF7L TAS2R13 TAS2R43 TAS2R5 TBC1D32 TBX1 TEAD2 TEX53 TFCP2 TGFBRAP1 TGM4 TIMD4 TLR6 TMCO2 TMEM132C TMEM187 TMEM191B TMEM37 TMPRSS13
TMPRSS7 TNS4 TPPP3 TRAT1 TROAP TRPM8 TTR UBIAD1 UGT1A10 UNC5D UPB1 VDAC1 VNN2 VSX2 WFDC6 ZNF354C ZNF366 ZNF441 ZNF554 ZNF768 ZSCAN32

Silenced gene: ZNF512B
